Gene set: CPC006 HT29 6H-BRD-K89692698-160.0
Species: Homo sapiens
Database: Enrichr library LINCS L1000 Chem Pert
Set type: genes differentially expressed after treatment with a drug or compound
Resource: https://clue.io/

Up-regulated or higher (17):
NOTCH1, C5, GRIK1, SMC1A, EDA2R, EPS15, ADH5, VAV3, DSG2, PKP3, CAPN10, ULK2, C2CD5, PWP1, CLEC4A, BATF, ENTREP3

Down-regulated or lower (10):
EHD1, DTNA, HAVCR1, LINC01565, HADHA, GJB3, BABAM2, FKBP4, ADCK2, PDE4DIP
